Organism: Homo sapiens
Source: Enrichr library RNAseq Automatic GEO Signatures Human
Set type: genes differentially expressed between conditions of a GEO RNA-seq study

Up-regulated or higher (250):
KLHL24, EEF1A2, PIANP, ERMP1, FADS2, PLPP2, C1orf21, DENND3, PRUNE2, TP53I11, HSPA6, TRAF3IP2, ARRDC3, SCD, MLLT11, RHPN1, HES7, GSDMB, KCNK6, MT1X, PLEKHA7, SBK1, LPAR2, SLFN11, MTSS1,
TUBB4A, PHF21A, PAQR5, ABTB1, CDCP1, EPPK1, CSPG4, PRRT2, MTRNR2L1, DSG2, LPCAT1, LAMA5, PLD1, MGLL, DBP, AC004231.7, BTN3A1, CTD-2132N18.3, IGSF3, NPC1, PANX2, MT1A, GNG4, MBP, SAT1,
FGF11, PALM3, UGCG, LPCAT4, FOXO6, LLGL2, BCHE, YPEL3, SLC16A13, BCL6, RNF24, GALNT6, SPEG, ATP9A, RAB11FIP4, MT2A, TNFRSF25, FTL, HMOX1, NFASC, DLG4, LRIG1, CDON, CRACD, BCL2L11,
RNF44, CCDC88B, CAMSAP3, GFPT2, PFKFB4, MT1F, ITGAX, YEATS2, PLCD1, FAM3C2P, F11R, RALGDS, NID2, IRF6, MNMIP1, AC068533.7, JUP, SLC30A1, ABCG1, IGF1R, AKAP12, MT1G, TEX19, SEPTIN3, GAB2,
RALGAPA2, HK2, TMC6, BNIP3, ZNF516, ADGRG6, MTMR11, PER1, TVP23C-CDRT4, PPFIA4, MT1B, RAD54L, SLC12A8, PROS1, MAST1, NR4A1, CLMN, COL7A1, SPINT1, DOCK6, OTUD1, PNRC1, HBP1, RFX2, SPINT2,
MT-CO1, AMPD3, TNS1, ABCB6, CPT1B, ESYT3, PPARA, KIAA1958, GRAMD1B, ABCA1, PLEKHH2, CLU, NHSL3, INSIG1, ALS2CL, CTC1, SLITRK5, GIPR, MTRNR2L8, TCAF1, TM4SF1, PPP4R1L, CDK18, PRR36, CTD-2331H12.8,
CORO6, ATP2B4, FAM234B, AK4, EPB41L1, PGM2L1, RTN4RL2, MTRNR2L12, DOC2A, MIR1199, KIF5C, RIMS3, DEPP1, MAST3, GM2A, BAIAP2L1, KIF5A, CD68, AP000769.1, KCNN4, PATJ, ARMCX2, B4GALNT4, RASSF2, KCNJ11,
PIM1, FER1L4, RGS14, SEMA4B, TRIM16, HID1, ZEB1, CELSR2, GTF2IP4, TJP3, YPEL2, KLF9, SLC17A5, MXI1, MGST1, PPP1R3B, MMP3, WBP2, MTRNR2L6, SLC2A3P1, ATXN3, DENND2A, IGFN1, HDAC5, MT1L,
ENO2, SLC29A2, NFATC4, CCDC69, TRIM16L, STON1, KIAA1217, MTRNR2L10, FA2H, RAP1GAP2, PLEKHB1, EPB41L4B, CBX2, FAM157A, GPRC5B, DLX4, SLC9A7, DIRAS1, COX6B2, CBX5, HCN3, FGFR4, NDRG1, EPOR, ANKZF1,
SFXN3, ATG16L2, PREX1, CXADR, CCNG2, GABBR1, FBLN1, SALL2, BTN3A2, FAM193B, AHNAK2, PRSS53, KCND1, SALL4, CDKN1C, SLC16A2, RNF213, MYRF, SPTBN2, SLC6A6, BHLHE40, SLC26A6, FAXDC2, MT1E, DENND11

Down-regulated or lower (250):
AAR2, AC005943.2, AC009299.5, AC012314.1, AC012314.2, AC012314.3, AC012314.4, AC012314.5, AC012314.6, ACTB, ACTG1, ACTG1P20, ACTN1, ADI1, ADRM1, AHRR, AJUBA, AKAP8, ALDH16A1, ALG1, AMOTL2, AP5S1, AP5Z1, ARHGAP23, ARHGDIA,
ARL2-SNX15, ARPC4, ARSI, ATAD3A, ATAD3B, ATOH8, ATP5F1D, AURKA, AURKAIP1, B3GALT6, BCAR1, BCL2L1, BDNF, BIRC5, BOP1, C1orf122, CACTIN, CARD9, CAVIN1, CCNB1, CDC20, CDC42EP1, CDCA3, CDCA8, CDKN2C,
CENPA, CFAP410, CFAP57, CHMP6, CHPF2, CHST14, CLN6, CLTB, COPZ2, COTL1, CTBP1, CTD-2410N18.5, CYC1, DCUN1D5, DCXR, DDX39A, DDX49, DKC1, DNAJB12, DNAJC11, DOHH, DRAM1, DSC3, DTYMK, DUS1L,
DUS3L, DUSP2, EHD1, EIF3B, EIF6, ENDOG, EWSR1, F8A2, FARSA, FEM1A, FGF2, FJX1, FKRP, FLNA, FUS, GADD45GIP1, GATAD2A, GBP1, GPATCH4, GPX1, GRWD1, GTSE1, GYG1, HARS1, HGH1,
HMGB3, HNRNPA0, HNRNPAB, HRAS, HSPBP1, HTRA1, ID3, IFI35, IGFBP3, IKBKG, IRF9, ITPA, KEAP1, KIF20A, KRT10, KRT7, LANCL2, LMNB1, LMNB2, LOXL2, LSM7, MBD3, MEPCE, MFSD11, MGC2752,
MICAL2, MICALL1, MLST8, MRPL12, MRPL38, MRPL4, MRPS12, MRPS7, MRTO4, MX1, MZT2B, NAA38, NAPA, NCLN, NCOA5, NDST1, NDUFA11, NDUFAF8, NDUFB7, NDUFC2, NDUFS6, NDUFS7, NFIX, NOP16, NSUN2,
NT5DC2, OASL, ODC1, OVCA2, PABPN1, PCLO, PDF, PDLIM7, PFN1, PIMREG, PITX1, PLK1, POLR2E, POLR2J, POLR2L, POM121, PPME1, PRAG1, PRELID1, PSMA7, PSPC1, PTGES2, PTX3, PUF60, RAB35,
RABEP2, RANBP1, RMDN3, RNF25, RNH1, RP1-241P17.4, RP11-196G11.1, RPL6P27, RPS15, RPS20P14, RRP1, RRS1, SACK1D, SAFB2, SAMD11, SENP3-EIF4A1, SERPINB8, SF1, SFPQ, SLC25A32, SLC38A10, SLC3A2, SLC4A2, SLC7A5, SMAD6,
SPHK2, SRSF1, SRSF2, SSNA1, SULF2, SUMO3, TACSTD2, TAGLN2, TARS1, TAX1BP3, TDG, TEAD4, THBS2, THOP1, TIMM10, TIMM13, TIMM23, TIMM44, TIMM8B, TMEM201, TNFRSF11B, TNFRSF12A, TNFRSF6B, TOMM40, TP53I3,
TPM1, TREX2, TRIR, TRMT61A, TSR3, TSSC4, TUSC1, TXNL4A, TYW1, U2AF1, U2AF2, UBE2S, UBTF, UQCC3, URM1, WARS1, WTIP, YDJC, ZACN, ZC3H4, ZNF219, ZNF3, ZNF512B, ZNF777, ZNF787

Gene list: Cadmium Snail1 Mir-30E Bronchial GSE128263 1
Study: GSE128263
